# RET knockdown 96h HT29

Organism: Homo sapiens
Source: Enrichr library L1000 Kinase and GPCR Perturbations
Set type: genes differentially expressed after knockdown, knockout, mutation or overexpression of the named gene
Resource: https://clue.io/

Up-regulated or higher (300):
ABCC5, ACTR3, ADAMTS7, ADCY1, AKIRIN2-AS1, ANKRD2, APOL2, ARFGEF2, ARL4D, ASAP3, ASCL3, ASIC3, ATF6, ATG4B, ATXN2, B3GALT1, BMP7, BTBD18, BTNL2, C13ORF41, C14ORF56, C2CD2, C5AR2, CAB39L, CADPS,
CALY, CAPN10, CBLB, CCDC40, CCDC82, CCR8, CD160, CD53, CEBPA, CFAP70, CHRNA4, CHRNE, CLDN9, COL9A1, COPE, COPS8, CPEB1, CRHR2, CRY1, CTAGE1, CTAGE11P, CYP46A1, DARS2, DCAF4, DDN,
DDX43, DGKQ, DHDDS, DHX32, DISC1, DKFZP434A062, DLGAP2, DOCK6, DYNC1LI2, DYRK1B, E4F1, EIF3J, EMX1, ESR1, ETV3, EVX1, F10, FA2H, FAM106A, FAM163A, FAM215A, FASLG, FBXL18, FGA, FHIP2B,
FKBP6, FMO6P, FOSL2, FOXD3, FOXN1, FOXO4, FOXP3, GAPDHS, GARNL3, GGT5, GH2, GIPR, GNAT1, GNRHR, GPATCH4, GPC4, GPM6B, GPR25, GPR31, GPR50, GPR75, GRIK3, GRK1, GTF2H4, H2AC15,
H2BC10, HABP4, HDLBP, HIC1, HLA-DOA, HNF4A, HS6ST1, IFNA10, IKZF1, IKZF2, IL17A, INSL6, IQSEC3, ISCU, ITFG2, JAK3, KCNA6, KCNIP1, KCNJ5, KCTD17, KIAA1654, KIAA1661, KLF15, KLF17P1, KRT19P2,
KRT33B, KRT37, KRT38, KRT84, LCN1, LGALS13, LGI2, LINC00474, LINC02249, LOC100131825, LOC100506571, LOC145678, LOC646934, LOC92249, LTK, LY6H, LYRM4, MAP4, MAST2, MAU2, MCM3AP-AS1, MGAT5, MMP27, MPZL1, MRPL41,
MT4, MTG1, MTNR1B, MUC3B, MYC, MYH6, NCOA3, NDOR1, NEU2, NEUROG3, NHP2, NPAP1, NPBWR2, NPC1, NPHP4, NR3C1, NSD3, NYX, OGFR, OR10H2, OR2H2, OR3A2, OR7A10, OR7A17, OR7C1,
OR7E19P, OTUD7B, OXCT1, P3H1, PAPPA2, PARP4, PCDH1, PCDH8, PDCD11, PDZRN4, PEX16, PFDN6, PGK2, PIWIL2, PKDREJ, PLAAT2, PLEC, PLSCR2, POLL, POU6F1, PPIA, PRKN, PRMT7, PROZ, PSD,
PTCH2, PTGER3, PTGIR, PTPRS, PVT1, RAB11FIP2, RAB27A, RAI1, RASA3, RBFA, RBM10, RBMY2FP, RDH8, RENBP, REPS1, RFX1, RNF13, RPL12, RPL13, RPL13A, RPL17, RPL34, RPL7A, RPS15, RPS18,
RPS19, RPS20, RPS23, RPS4X, RREB1, S100A12, S100A5, S100A6, S1PR2, SARDH, SDK2, SEMA6D, SH2D3C, SHH, SIGLEC8, SIT1, SIX1, SKI, SLC22A14, SLC26A1, SLC26A10P, SLC26A2, SLC30A4, SLC5A7, SLC6A7,
SLC7A2, SLCO1A2, SLITRK2, SMARCA4, SMARCD2, SMIM2, SNX29P2, SPG7, SPP1, SQSTM1, SRGAP3, SRRM2, SRSF8, STAM2, SYT12, TAS2R16, TBC1D29P, TBX4, TMCO6, TMEM115, TMEM259, TMPRSS15, TNFRSF13B, TNKS, TPT1,
TRAV8-3, TREX2, TRIM52, TRMU, TUB, TUT1, UBE2D3, UBQLN4, ULBP1, ULK4, VRK3, VRTN, WDR59, WNT2B, XCR1, XYLB, YWHAQ, ZCCHC14, ZER1, ZNF205-AS1, ZNF343, ZNF446, ZNF646, ZNF706, ZSCAN5A

Down-regulated or lower (300):
ABCA11P, ABCD2, ACACA, ACAT2, ACKR5, ACTB, ACTR1B, ADAMTS20, ADRA1A, ADRB1, AGPS, AKAP5, ALDOAP2, AMH, AMOT, ANTXR1, API5, APPBP2, ARMC7, ARMCX4, ASIP, ATOH1, AURKA, BCL7B, BIRC5,
BLVRA, BRCA2, BRSK2, BTBD2, BTC, C11orf58, C1orf159, CACNA1G, CASK, CAT, CAV2, CCAR2, CCDC106, CCDC30, CCND3, CD300A, CD320, CD58, CDC27, CDC45, CDC6, CDK1, CELA2A, CENPA, CENPO,
CENPS, CEP162, CHAF1A, COL10A1, COX7C, CRISP1, CRYGA, CSRP1, CTDSP1, CYP2A13, DCUN1D4, DDX56, DENND2D, DMAC2L, DRD1, E2F1, E2F4, EDDM3A, ELAC1, EMILIN2, ERCC6L, ETNK1, FAM174C, FAM186A, FANCC,
FBXL5, FKBPL, FRMD4B, FRS3, GABPB1-IT1, GABRA3, GABRA6, GFM1, GFPT1, GINS3, GLE1, GLYAT, GMNN, GNAI3, GNG13, GPR18, GPR27, GRM1, GRM8, GSN-AS1, GSTM1, GTSE1, H2AX, H2BC11, H4C5,
H4C7, HBS1L, HCFC1, HFE, HIC2, HNRNPA3, HNRNPU, HOXD12, HROB, HSPA8, IL25, INPP5E, INPP5K, INTS15, IP6K1, IQSEC2, ITGA2, ITGB5, KCNC1, KCNE5, KCNQ1DN, KDM3B, KIF15, KIF20B, KIF22,
KIF2C, KLHL22, KRTAP1-3, LATS1, LBR, LILRP2, LMO7, LOC100131298, LOC100506935, LPGAT1, MAGEB1, MARK2, MATCAP2, MDFIC, MELTF, MFNG, MGMT, MIOS, MIS18A, MSH6, MYOF, NAGLU, NBN, NCAPH2, NDUFS3,
NEMP1, NHLH2, NKRF, NKX6-1, NRF1, NRXN3, NSUN7, NUBP2, NUP160, NUP85, OR2H1, OTOF, PABPN1, PAPOLG, PARVA, PBOV1, PCDHGA3, PCGF2, PCNT, PCNX1, PGRMC1, PIDD1, PIK3C2B, PISD, PLK4,
PLP2, PLSCR3, POLA2, POLD1, POLR2I, PRODH2, PSD3, PSIP1, PSMC3IP, PSMD1, PSMD9, PTPN1, PUF60, PYGO1, QRICH1, RAB3D, RAB3GAP2, RAB40C, RAD17, RAD51, RANBP1, RASAL2, RASSF7, RBBP9, RBM5,
RBMS2, RFC5, RFX3, RGS7, RHBDD3, RNF122, RNF41, RNH1, RPIA, RPN1, RPP38, RPS24, RPS6, RPS6KA1, RUSC2, S100A13, SAE1, SBF1, SCNN1D, SEC31B, SEMA3D, SF3A1, SFT2D2, SKIC8, SLC19A4P,
SLC1A7, SLC24A1, SLC25A21, SLC25A22, SLC67A1-AS, SLC6A4, SLC75A1, SLC9D1, SMARCA1, SMC4, SNRNP27, SNX4, SOCS7, SPAG5, SPEF1, SPP2, SRBD1, SRF, SRPK2, SSX7, ST3GAL6, STAT5B, STK11, STRA6, TAAR3P,
TADA3, TASOR, TBC1D15, TEDC2, TFDP3, THNSL1, THOC5, TIMELESS, TIMM10, TLL1, TLL2, TLR1, TLX3, TMCO1, TMEM94, TNFRSF21, TNP2, TOP2A, TOPBP1, TP53BP2, TPSD1, TRAIP, TRAPPC14, TRIM48, TRMT9B,
TSPAN7, TSSC4, TUBD1, TYRO3, UBE2B, UBE2C, UBE2E1, VBP1, WDHD1, WDR44, WDR48, WDR62, WRAP53, YJU2B, ZBTB18, ZBTB7C, ZCCHC4, ZDHHC8BP, ZMYM4, ZNF155, ZNF175, ZNF221, ZNF226, ZNF484, ZPR1P1
